Organism: Homo sapiens
Source: BioGRID ORCS
Library: Human CRISPR Library v.1.1 (CRISPRn, knockout, Cas9)
Format: Pool, negative selection
Genes scored: 17995
Analysis: BAGEL
Hit criterion: Score.1 (Bayes Factor) > 0.0
Study: Behan FM (2019), PMID 30971826

Hits (1724):
YRDC, YARS1, XRCC6, WEE1, WDR33, WDR1, VPS25, VCP, UBTF, UBL5, UBE2M, UBE2I, UBA52, POLR1F, TRIM37, TRIAP1, TOP2A, TIMM9, TIMM13, TCP1, TBC1D3F, SS18L2, SRSF3, SRP54, SRP19,
SNRPG, SNRPF, SNRPE, SNRPD3, SNRPD1, SNRPA1, SF3B5, SF3B3, SF3B6, SEC13, SARS1, SACM1L, RUVBL2, RTF2, RSL24D1, RRN3, RRM1, RPSA, RPS8, RPS4X, RPS3, RPS29, RPS28, RPS23, RPS21,
RPS20, RPS19, RPS16, RPS15A, RPS15, RPS14, RPS12, RPS11, RPP21, RPL8, RPL6, RPL5, RPL38, RPL37A, RPL36A, RPL36, RPL34, RPL32, RPL31, RPL30, RPL3, RPL27A, RPL26, RPL24, RPL23,
RPL21, RPL19, RPL18A, RPL15, RPL13, RPL11, RPL10A, RPA3, RPA1, RGPD6, RCC1, RANGAP1, RAN, RAD51, PSMG4, PSMB3, PSMA7, PSMA6, PSMA5, PSMA3, PSMA2, PRPF38A, PRMT1, PRAMEF6, PPWD1,
PPIAL4G, POLR2K, POLR2F, POLR2B, POLR2A, POLR1B, POLD1, PLK1, PLGLB2, PKMYT1, PHF5A, PHB2, PGD, PFDN1, PCNA, PAFAH1B1, ORC6, NUTF2, NUBP1, NSF, NPIPA5, NOP16, SNU13, NARS1, MED6,
MED14, MED11, MDN1, MARS1, MAD2L1, LSM5, LSM3, LSM2, LRR1, LONP1, LCE1A, KIF23, KIF11, ISCU, IARS1, HSPA9, HMGCS1, H2BC7, H2BC3, GTPBP4, GPN2, RACK1, GMPPB, GGPS1, GAPDH,
FAU, FAM86B1, ERCC3, ELAC2, EIF4A1, EIF3F, EEF2, DTL, DDOST, DARS1, CSE1L, CRNKL1, CPSF3, COPB2, CINP, CHMP4B, CHMP2A, CENPK, CDC27, CDC23, CCT3, YJU2, BCL2L2-PABPN1, BANF1, ATP6V0D1,
ATP6V0C, ATP2A2, ARL2, ARIH1, ANAPC1, ALG1L1P, ACTR10, ABCE1, SMU1, DBR1, CCNK, NCBP2, USP39, SNRPD2, HNRNPL, WDR77, POLR2C, GSPT1, PPIL2, TSLIG1, RBX1, PRC1, DHDDS, CAPZB, ACTR2,
XAB2, RBM14, FERMT2, DAD1, AARS1, EIF6, NCAPG2, EIF3D, PHB1, ALG2, CCT6A, WDHD1, SNRNP200, RBBP4, MED20, ARMC7, GPN1, PRPF8, ESPL1, EIF2S3, MAK16, ERH, TUBB, PRMT5, HNRNPK,
SEC61A1, RRS1, CHCHD4, SLU7, POLR3B, AURKB, RPL13A, NIP7, ALG11, ARF4, RPS7, TARDBP, OSGEP, THOC2, EIF1AX, BIRC5, ALG1, SOD1, SNRNP25, TRNT1, ACTR1A, POLR3A, UBA1, GINS1, PPAN,
NEDD8, NAPA, TP53RK, RPAP1, CDIPT, CDC7, DDX47, ALDOA, POLR3H, PRELID1, PRELID3B, PPP1R7, RPL23A, WDR75, CDK1, PCBP2, WDR18, MAT2A, SF3A3, COPG1, GUK1, INTS11, SPOUT1, DDX54, VARS1,
WDR43, CENPN, TONSL, LSM7, CCT8, UPF2, PDPK1, RIOK2, CLP1, RPS5, MED31, PSMB4, RAE1, NCAPH2, BRF2, CIAO3, UTP4, YBX1, NHLRC2, EPRS1, RPLP2, LAS1L, PUF60, CARS1, ANAPC10,
NCBP1, DDX49, NCAPD2, PRPF19, DKC1, MCM7, PSMC6, SNUPN, EEF1A1, CEBPZ, GINS4, EIF1, SUPV3L1, QARS1, DDX56, U2AF1, SNRPB2, NOP58, NIFK, MCM2, ABCB7, DHX33, SKA1, SPC24, UXT,
GGTLC2, TAF1B, TPX2, IPO11, SF1, PES1, TRAPPC1, CTDP1, RBMX, HAUS3, BUD23, GTF2E1, ELL, GINS2, PRIM1, H2BC21, PTDSS1, COPS5, SMG6, SPDL1, MYH9, CENPW, NAA50, CHAF1B, DTYMK,
HEATR1, MED4, CNOT3, H3C14, GNL3, COPB1, DNAJC11, RPL7, H2BC15, RFC5, RPL7L1, CDK7, RAC1, RPL17, TSR2, RPF2, PLK4, PRPF31, PCYT1A, ADAR, SRSF2, EIF2B2, GTF2B, CCNA2, RPL7A,
UFD1, CDC16, RPA2, DDB1, TRAPPC8, CIAO2B, ITGAV, SRSF7, RPS18, H2AC14, ZCCHC9, KAT8, PAK1IP1, CPSF2, SRP68, SSU72, HAUS1, RPLP0, EIF2B5, DYNLRB1, TIMM23, INTS9, FBXO5, PPP1R11, MYC,
USP5, PPP4C, NUF2, ACTL6A, TIPARP, RPLP1, TELO2, PMF1, BCAS2, SKP1, PSMA1, KPNB1, TRMT5, RRP1, TOMM22, NOP56, TSR1, CFL1, CKAP5, NAA38, EIF3A, RPP38, MTOR, TBCB, PAM16,
CTCF, PNPT1, SNW1, THOC3, RBBP5, AURKA, PFDN2, TTC27, MCM5, RBM17, PRPF38B, NAT10, MFN2, LYRM4, TRAPPC2, TAF1C, SRSF11, GET4, ILF3, PSMB5, CENPM, NOP10, PFDN5, SMC3, MPHOSPH10,
TBCA, EIF2B4, GPKOW, GTF2A2, DYNC1I2, TTC1, HAUS4, RSL1D1, U2AF2, RAD51C, PCID2, DHX15, SF3B4, BRF1, HCFC1, KIN, SF3B2, BUB3, CDC37, ATF4, RPL27, MVD, HJURP, ATP6V1B2, RPN2,
RPS27A, CRKL, RRP9, TOP1, TUBA1C, ECD, EIF4A3, NUP93, KCMF1, CFAP298, EIF2B3, ATP6V1A, NUDT21, GTF2E2, GTF3C5, RBBP8, WDR82, GEMIN2, INTS4, TRMT112, SNRPB, ARPC4, DIMT1, PWP2, LARS1,
DUT, GTF3A, GET3, DDX20, POLR3K, EIF3B, SEC23A, SPC25, RCL1, CCNH, PGGT1B, ZMAT2, POLR1H, ESCO2, LTO1, ACLY, PPA1, ARFRP1, SDAD1, TIMM10, EFTUD2, MAD2L2, DCTN6, HSP90B1, VPS28,
EIF3CL, NSL1, PPP1R12A, IGBP1, RTCB, DHX37, RFC2, SART3, ERCC6-PGBD3, COPA, TICRR, NUP85, SMC1A, ACTB, HSPA8, PGAM1, PPIL4, NSA2, NUS1, UPF1, NAA20, PPP1R8, SRSF1, COPZ1, GET1,
ELOB, CDT1, PSMD13, NAPG, LSM4, TXNL4B, NPAT, RPS13, PHAX, ANAPC5, RINT1, GEMIN4, UTP25, TRAPPC3, COPE, TUT1, CDK9, ZPR1, NUP133, TANGO6, SUPT16H, ALG14, TAF6, PYROXD1, COPS6,
HDAC3, EXOSC6, CHAF1A, DDX59, NRF1, SRBD1, CENPA, EIF4E, POP5, ZNHIT2, RPF1, RPL14, GTF3C1, CENPE, MCM3AP, MCM6, METTL16, KARS1, MTREX, RABGGTB, TUBG1, POLE, EIF3G, POLR2L, IMP4,
RBM25, POLR2E, H2BC13, NOL9, POLR2G, PRPF4, NUP88, AIFM1, EIF5A, POP1, LETM1, TTI1, XRN2, SNAPC2, PTK2, GEMIN6, NVL, WDR36, PREB, COG3, CCT2, NOP2, NCAPG, NOL10, UTP20,
HNRNPH1, INO80B, LCE1F, NUP160, FCF1, PSMD3, THOC5, ACO2, SMARCA5, RTEL1, DDX18, H2BC9, RRP12, LUC7L3, DNMT1, PSMC3, RNPC3, ETF1, KRTAP5-10, CDC45, CDC123, WDR12, NOM1, ATP6V1E1, CDC5L,
CHEK1, ABT1, GRWD1, NOC2L, USPL1, NPLOC4, LTV1, RHEB, DNAJA3, SMC4, PNN, UBE2N, CSNK2B, LSG1, SDE2, TBCD, DDX21, SGO1, CSTF1, SYS1, NRBP1, MZT1, EXOSC9, DDX5, BET1,
GMPS, MED28, HSCB, RPL18, PDCD11, DBF4, PSMD11, CTPS1, TUBGCP4, UBE2C, AAMP, TFIP11, ILF2, WDR3, TOP3A, RPE, RRM2, MFAP1, UBIAD1, PTPN11, POLR2I, NKAP, CHMP7, WARS1, TXNL4A,
RUVBL1, RPS9, PSMB7, PPP1CB, IMP3, FARSA, DDX10, NFE2L2, PDCD7, ATP6V1H, GARS1, AFG2A, GTF3C2, PWP1, CHMP6, SPCS2, GEMIN8, NGDN, METAP2, GEMIN5, POTEM, BCCIP, VBP1, PSMB2, MSTO1,
CLNS1A, MOCS3, NOP9, SNRNP27, EIF2S1, POLR1C, SCFD1, SLC35B1, CCT7, PRPF40A, EXOSC7, INTS2, CIAO1, HINFP, NMD3, THAP1, ERCC2, PEX13, MCM4, DONSON, UTP6, FARSB, TPT1, RNF20, RHOQ,
SEH1L, PSMD14, EIF3M, RRP7A, BORA, NOP14, NUCLEOLIN, TPRKB, PDCD5, XRCC5, DYNC1H1, ATP5F1A, PPP1R10, RFC3, SNRNP35, ANKLE2, RNMT, POP7, RPS24, CHORDC1, ZMAT5, TOE1, GNL3L, UBE2S, CMTR1,
NUBP2, WTAP, SNRNP70, SF3B1, SYMPK, MVK, SSB, RPP14, EIF1AD, URI1, RPL12, SNAPC4, GBF1, SAP30BP, NDOR1, EXOC5, SUPT6H, ENY2, RIOK1, RRP15, POTEI, LCE1E, H2BC4, PKM, CRCP,
ATP5F1D, TNPO3, ELP2, WWTR1, TPI1, SEC61G, CDC20, SAE1, ISG20L2, CTNNBL1, CTU1, RPN1, ELP3, RPL4, NEDD1, PPIA, ATR, COPS8, POLE2, SF3A2, SIN3A, RPS6, CHMP3, VEZT, SF3A1,
POLR2D, TRMT6, NAE1, BYSL, CDH2, ZRSR2, ICE2, ELP1, GRB2, AFG2B, TBL3, EIF3C, OGT, ANAPC4, SAP18, RARS1, PMPCA, UTP18, MED30, WDR70, ATP6V1D, COPS2, PRR13, GTF2H4, HARS1,
SNF8, SRCAP, PRCC, UBB, EXOC3, TARS1, NLE1, ARPC3, UBE2L3, ZBTB35, POLR3C, PDRG1, KRR1, SNAPC3, RRAGC, CDK11A, POLR3F, RFC4, BRIX1, PMM2, TUBGCP6, MAX, TIMM44, BUD31, NRDE2,
TOMM20, SKIC8, AQR, LIN52, RNGTT, POLD2, MMS22L, SNAPC5, WNK1, TRAIP, YKT6, PRAMEF5, KRT81, BNIP1, TUBB4B, HUWE1, POMP, ITGB5, HMGCR, LAGE3, SENP6, ZCRB1, ZBTB17, PPP1R15B, MEPCE,
AIRIM, PSMA4, SMG5, MED17, CDC42, SPCS3, GRPEL1, PSMD2, NCAPD3, MLST8, METAP1, CCDC12, POLR2H, MRPS18A, CCDC59, DPH3, PISD, COX17, ORC4, UBA2, SRSF10, POLA1, DCTN2, MT1E, RPAP2,
POLD3, DHFR, POT1, COG8, RNPS1, RPL22, LLPH, STN1, VDAC1, H3C13, KANSL2, TUBA1B, NHP2, MCTS1, SAMM50, RFT1, U2SURP, SMNDC1, EIF3I, NUP107, PGAM4, CENPC, EIF5, CTAGE9, GNL2,
EIF4G2, SYF2, SMG1, SRFBP1, POLR3E, FDX2, RPP30, ATP6V1G1, CMIP, ACTR3, EXOSC8, HAUS7, PMF1-BGLAP, ZNF335, UBE2A, ANAPC2, TOPBP1, IDH3A, GTF2H2C, LAMTOR4, POLR2M, SSRP1, TIMELESS, SPRTN, NOPCHAP1,
KIF4A, AHCTF1, SOD2, CDC25B, GABPA, ATP5PB, XRCC2, INCENP, LAMTOR3, GAK, TMA16, MRPL34, INTS7, THOC1, LSM10, ARF1, CLSPN, NDC80, TCOF1, DMAP1, TSG101, CTDNEP1, EXOSC2, MED7, PSMG3,
TAF10, GTF2A1, CRLS1, RBM28, TERF1, RBBP6, ATP6AP2, CSTF3, RPL28, TMEM258, TTK, POLR1E, PA2G4, CPSF6, MRPS21, NOTCH2NLA, NUDT4, SNAPC1, MBTPS2, NOL12, POP4, H2AC6, MED18, ABCF1, ZNG1A,
PMPCB, RACGAP1, ATP1A1, RPL10, RNF103-CHMP3, KRTAP5-6, DHFR2, SNAP23, ANAPC15, GTF3C4, NUDC, XRN1, CHERP, DCTN3, ORC3, H2BC6, PRAC1, MIX23, RIC1, ELOC, STX18, MED26, HAUS6, NOL6, SRPRB,
URM1, SBNO1, WDR25, NAA15, METTL14, MED21, RRAGA, TAF12, GTF2F1, DNAJC8, RPL37, TSLIG3B, DNAJC17, CDC26, TUBGCP2, SKA3, EIF3J, FIP1L1, CRIPTO, EXOSC3, CDC73, PSG2, DCTN5, ADSS2, DHX16,
KRTAP5-11, MED27, ADSL, SEC63, ORC1, CIAPIN1, RPS19BP1, RIMBP3B, SEM1, DENR, PSMB6, ILK, SHQ1, MBTPS1, PNO1, CMPK1, DDX41, UBR4, FNTA, FBXW11, TXN, NAA25, NUP43, MIS18BP1, CACTIN,
PFDN4, MED22, HYPK, MRPL45, CLEC18C, MED9, NOP53, NOB1, CEP192, STRAP, ZWINT, ARPC2, RPS2, TRAPPC5, SFSWAP, SSX4, H3-4, SRP9, ABHD17A, NOL8, GEMIN7, PRKAR1A, LPAR1, DNTTIP2, LSM6,
SASS6, WBP1, CENPQ, GFM1, COX20, MT1B, MIS12, MED1, GTF2F2, KIF14, SRPRA, EFR3A, AFG3L2, ATP6AP1, CHD4, POTEJ, RPAP3, MED10, IMPDH2, RAB18, DPAGT1, EMC7, POLA2, RMP24, PLRG1,
LUC7L2, CNOT7, NAA10, MCM3, ATP5F1B, HNRNPU, RAB10, ALG13, DDX11, H3C15, GPN3, RMP64, CDC6, CCT4, RBM19, EXOSC4, DDX52, SNRPC, CCDC86, PRPF6, DNAAF10, PGK1, YAE1, GPHRB, ATXN10,
TAF13, MYBBP1A, DHX8, UBE2D3, TBL1XR1, BIRC6, CAB39, VCL, MRPL36, AK6, VHL, COPS4, DEFB129, C12orf75, SLC9B1, UTP23, ATP6V1C1, RAMAC, NUP155, PDCL, BRD8, YTHDC1, DPM1, BUB1, KRTAP5-1,
NARS2, PELO, TOMM40, MTPAP, SUPT5H, DHX38, CCT5, CRCT1, ACSL4, RPL35, FNTB, TXNRD1, BCLAF1, OSBP, CMC1, WDR5, TUBGCP3, HNRNPC, USP1, RTRAF, AKIRIN2, ATP5PD, POLR1A, PPP1R2, SKA2,
UBA6, PTBP1, BRD4, FAM25A, PSMB1, RPS10, CTC1, FDXR, RPTOR, REV3L, BOP1, DCP2, RBMX2, ZNF236, LIMS3, RABL2A, TRRAP, TPR, CTU2, FSAF1, NDUFB3, ZBTB11, CENATAC, NDUFAB1, ESF1,
PFDN6, NAA30, FAM91A1, MRPL38, HTRA2, USP37, GOLT1B, NUP214, NCAPH, TSC22D2, TIMM29, COXFA4, BARD1, FAR2, MARK2, MAGOH, TAPT1, DUXA, MASTL, GOLGA6A, H2AJ, SLC7A6OS, ATP5MG, MRGBP, PTMA,
FEN1, CRYBA1, MRPL11, ORC5, WDR74, ALG5, DPY30, EXOSC5, GGTLC1, PSMC4, USP17L5, DDX1, MPHOSPH8, GPS1, EIF4E2, RABGGTA, SON, MTBP, ATP5PF, NFYC, DHX9, MMGT1, DHPS, H2AB1, C8orf44,
EIF4B, FAM32A, RPP40, TGS1, ATP6V1F, RAP1B, TBCE, TMEM183A, ZNF407, AP1G1, TRIM49D1, SLC25A3, CCAR1, H2BC11, LIN37, RAD9B, ARMC5, OTOP1, RBM39, EXOC2, ELP4, NCOR1, TEX10, HMGA1, SEC11A,
DDX27, GINS3, TIMCC, PKN2, VPS53, CDC40, ANXA8L1, PNKP, IFNL2, UQCRFS1, TINF2, DDX46, ISCA1, RBMXL1, DSN1, INO80, SUGT1, RAD17, AK4, DYNLL1, TGFBR1, H2BC12, KRT86, RTF1, CPSF1,
FXN, SUDS3, RAD21, NUFIP1, DR1, POLR1G, SERP1, NFYB, SBDS, DDX23, TIPIN, SPRR1B, SRF, VOPP1, OIP5, TAF1D, DNLZ, NUP35, ARL1, NPEPPS, EIF2S2, MRE11, PRKAG1, KCNJ12, PELP1,
TAF1A, CAD, TRAPPC11, XRCC3, RAB1A, PSMD6, CUL3, MRPL58, TEAD1, RASA4, LIMS4, RDM1, TGFBR2, NUFIP2, TIMM22, BAK1, RAB6A, SRP72, SLC39A7, MTX2, CLPB, NUP153, UBA3, SRRM1, PCYT2,
PPRC1, PEX3, SLBP, COG1, ARHGEF7, EAF1, GTF3C3, EIF3E, UTP11, CDCA8, PSMD4, RMND1, NBAS, TWF1, PSMC2, UBAP1, BPTF, NUP50, MRPL57, RNF113A, PAF1, SVBP, SRRT, ATP5PO, ENO1,
SLC4A7, NUP54, DDX55, SDHC, HYDIN, RBM22, ARID4B, FCGR1BP, ZNG1C, SCD, THAP5, COG7, HAUS2, HTATSF1, RANBP1, USP36, UQCRH, H2AC7, KRTAP21-1, CDCA5, LIN9, CENPI, GTF2H3, KDSR, DDX24,
ZNF492, RPL35A, CTR9, PARL, PCBP1, SMC2, CCDC144A, EXOC1, SMARCE1, HYOU1, ABCD1, UBE2NL, KRTAP4-11, GSTA5, TSEN2, PSG6, EIF3H, MRPL10, VPS13D, TAF7, ALYREF, POLR1D, DIS3, AMD1, MRPL17,
OCM2, SAR1A, MRPS18C, RARS2, HSPE1, PSMC1, MAP1LC3B, LCE2D, LCE2C, KRTAP9-4, AGAP6, PDCL3, THG1L, CWC22, MTFMT, 729574, CENPP, TMEM167A, TBCC, AATF, MCMBP, FKBP1A, GPHRA, UBE2V1, H2BC18,
NUP205, GMNN, FMC1-LUC7L2, TRMT61A, CD8B, KRTAP12-4, NUP62, CD3D, C5orf15, UTP15, HEPN1, SRP14, YJU2B, SETD1A, NBPF4, ECT2, IMMT, FAM171B, NASP, KRTAP5-8, AGR3, EMC3, TM2D2, UTP14A, ZNHIT6,
COG4, UGP2, ARPP19, PCF11, GIGYF2, PABPN1, ASCC1, VPS35, HORMAD2, TRPM7, SPDYE1, SELENOW, WAC, PLA2G10, AMY2B, TFAM, VEZF1, UFC1, CENPL, ZNF181, MRPL43, SANBR, URB1, DSCR4, TFDP1,
GFPT1, TUBG2, BMS1, CCNC, SHOC2, VPS18, TMEM242, ELP5, BANP, LMNA, HSD17B4, EXOC8, PRPF3, KANSL3, ZNF143, GFER, THEM4, TOMM70, USP10, LRRC37A3, AKR1B15, TMA7, ACOX1, KRTAP4-8, ZNHIT3,
RALBP1, ESS2, WDR7, VCF2, TAFAZZIN, GOSR2, PPP2R2A, BOLA3, KMT5A, ERCC6L, PPP1R14B, VIRMA, LCMT1, MRPL47, PIGK, VPS29, PNISR, CAMLG, CENPO, LIMS1, FAM168A, IARS2, FOXM1, YIPF5, PEX19,
ANAPC11, YPEL5, PPAN-P2RY11, EIF5AL1, MCRS1, TIAL1, INTS3, ALG8, ATP5F1C, MTRF1, CSK, AKIRIN1, SMG7, QRSL1, MNAT1, NDUFB10, MRPS5, IPO9, GAR1, XPO5, VMP1, OSTC, ZNF593, UQCR11, TLK2,
ASPM, IDI1, KTI12, DTWD1, HAUS5, TAAR1, KISS1, CEND1, BUB1B, ZNF830, ICE1, NOL7, IFNA1, LCE3D, IFNA4, PPP2R3C, OLA1, MRPS17, SLC39A10, TTI2, MRPL27, ZNF207, TUBGCP5, PQBP1, PSMD7,
MRPL49, STIL, FTSJ3, TTC4, EEF2KMT, CLASRP, EIF5B, CARNMT1, PRKRIP1, POU2F1, ZC3H13, EHMT2, ATP6V0B, ERVW-1, H2BC8, CD86, PSMD1, PSMD12, COA5, PSG5, MGAT1, PRP4K, USP7, DHX36, COX7B,
CCDC144NL, GSTT2B, GPI, SCG5, IQCB1, VCX2, IFNA21, TRAPPC13, CCDC174, MICOS10, MRPS31, DGKD, MRPL23, ISY1, PEX16, ZC3H8, PTTG2, CCNYL1, CYCS, DIAPH3, AARS2, ZNF574, UBC, CAND1, SNRNP40,
MRPS14, VDAC2, BCL2L1, CYP3A43, COIL, CHST8, MRPL39, DAP, EEF1B2, SUMO4, BTBD7, UCHL5, BNIP3, ISCA2, LRPPRC, OGDH, PIK3R4, HGS, MRPL30, TAF8, MRPL16, MARS2, PDCL2, CDK5RAP3

Screen: Cell-essential genes in LXF 289
Genes with a Scaled Bayesian Factor (BF) greater than 0 were identified as fitness genes (hits) for this cell line in this CRISPR screen. The modified BAGEL analysis computed gene-level BFs by the sgRNAs by averaging them instead of summing them. A 5% FDR threshold was used.
Cells: LXF 289 (Lung Cancer Cell Line)
Setup: Timecourse, 14 Days
Phenotype: cell proliferation
